Organism: Homo sapiens
Source: Enrichr library LINCS L1000 Chem Pert
Set type: genes differentially expressed after treatment with a drug or compound
Resource: https://clue.io/

Up-regulated or higher (48):
BABAM2, ASPN, GPC4, GTF2A2, BNC2, RENBP, CCNB1, PTBP2, CLEC4A, ASB4, GYS1, AKR1C1, DEFB1, ATP5PD, BBS7, ARIH1, HIGD2A, ADSL, CCL25, ELL, PSMB10, ASRGL1, SLC27A3, GRB7, ANXA2P1,
COQ8A, CYB5B, ARPC2, BBX, BOP1, CAPN9, CYP46A1, PPP1R17, CRB1, ATG3, BCKDHB, DMWD, DLGAP2, GNAI2, DYNC1LI2, LOXL1, EPOR, CUL5, OXA1L, EDA, CACNB1, HIGD1B, HK2

Down-regulated or lower (94):
- NPAS1 (neuronal PAS domain protein 1)
- CAP2 (cyclase associated actin cytoskeleton regulatory protein 2)
- EIF5A (eukaryotic translation initiation factor 5A)
- SH3BP5 (SH3 domain binding protein 5)
- CDC40 (cell division cycle 40)
- AIRIM (AFG2 interacting ribosome maturation factor)
- HLA-DRA (major histocompatibility complex, class II, DR alpha)
- KCNMA1 (potassium calcium-activated channel subfamily M alpha 1)
- CA4 (carbonic anhydrase 4)
- TMEM230 (transmembrane protein 230)
- CCL18 (C-C motif chemokine ligand 18)
- TRIB1 (tribbles pseudokinase 1)
- BSPRY (B-box and SPRY domain containing)
- LPGAT1 (lysophosphatidylglycerol acyltransferase 1)
- KCNA2 (potassium voltage-gated channel subfamily A member 2)
- DDO (D-aspartate oxidase)
- RAP2A (RAP2A, member of RAS oncogene family)
- CLINT1 (clathrin interactor 1)
- IFNA2 (interferon alpha 2)
- PYY (peptide YY)
- LINC01565 (long independently transcribed non-coding RNA 1565)
- AASS (aminoadipate-semialdehyde synthase)
- ID4 (inhibitor of DNA binding 4)
- CARMIL1 (capping protein regulator and myosin 1 linker 1)
- HSPH1 (heat shock protein family H (Hsp110) member 1)
- NPR1 (natriuretic peptide receptor 1)
- ZNF329 (zinc finger protein 329)
- CEP290 (centrosomal protein 290)
- FAM149B1 (family with sequence similarity 149 member B1)
- CCDC30 (coiled-coil domain containing 30)
- ATXN2L (ataxin 2 like)
- ZWINT (ZW10 interacting kinetochore protein)
- APMAP (adipocyte plasma membrane associated protein)
- CDC14B (cell division cycle 14B)
- EYA2 (EYA transcriptional coactivator and phosphatase 2)
- IL13RA1 (interleukin 13 receptor subunit alpha 1)
- AAK1 (AP2 associated kinase 1)
- ENPP1 (ectonucleotide pyrophosphatase/phosphodiesterase 1)
- GNRHR (gonadotropin releasing hormone receptor)
- C1QA (complement C1q A chain)
- MAPKBP1 (mitogen-activated protein kinase binding protein 1)
- TANC2 (tetratricopeptide repeat, ankyrin repeat and coiled-coil containing 2)
- NREP (neuronal regeneration related protein)
- APPBP2 (amyloid beta precursor protein binding protein 2)
- MPZL1 (myelin protein zero like 1)
- HDAC6 (histone deacetylase 6)
- CRBN (cereblon)
- ST7 (suppression of tumorigenicity 7)
- KCNJ16 (potassium inwardly rectifying channel subfamily J member 16)
- STXBP1 (syntaxin binding protein 1)
- PPIL2 (peptidylprolyl isomerase like 2)
- ALX3 (ALX homeobox 3)
- BHLHE40 (basic helix-loop-helix family member e40)
- ARL4A (ARF like GTPase 4A)
- DNTTIP2 (deoxynucleotidyltransferase terminal interacting protein 2)
- GTF3C2 (general transcription factor IIIC subunit 2)
- TBC1D1 (TBC1 domain family member 1)
- ALDH3A1 (aldehyde dehydrogenase 3 family member A1)
- APOA1 (apolipoprotein A1)
- PRAF2 (PRA1 domain family member 2)
- EIF4B (eukaryotic translation initiation factor 4B)
- ALMS1 (ALMS1 centrosome and basal body associated protein)
- ASIC2 (acid sensing ion channel subunit 2)
- CHMP6 (charged multivesicular body protein 6)
- LINC00115 (long independently transcribed non-coding RNA 115)
- CRYGB (crystallin gamma B)
- TCF12 (transcription factor 12)
- DNAH3 (dynein axonemal heavy chain 3)
- ZXDB (zinc finger X-linked duplicated B)
- FBXW10B (F-box and WD repeat domain containing 10B)
- ZNF148 (zinc finger protein 148)
- KAT6B (lysine acetyltransferase 6B)
- L1CAM (L1 cell adhesion molecule)
- SNTB2 (syntrophin beta 2)
- ABHD2 (abhydrolase domain containing 2, acylglycerol lipase)
- MELK (maternal embryonic leucine zipper kinase)
- RASA1 (RAS p21 protein activator 1)
- IGHM (immunoglobulin heavy constant mu)
- KAZN (kazrin, periplakin interacting protein)
- STX1A (syntaxin 1A)
- KIR3DL1 (killer cell immunoglobulin like receptor, three Ig domains and long cytoplasmic tail 1)
- DPP6 (dipeptidyl peptidase like 6)
- APOOL (apolipoprotein O like)
- C14orf93 (chromosome 14 open reading frame 93)
- CUL9 (cullin 9)
- CALML5 (calmodulin like 5)
- JUN (Jun proto-oncogene, AP-1 transcription factor subunit)
- POLE2 (DNA polymerase epsilon 2, accessory subunit)
- ELAVL4 (ELAV like RNA binding protein 4)
- HFE (homeostatic iron regulator)
- DCUN1D4 (defective in cullin neddylation 1 domain containing 4)
- ITGA8 (integrin subunit alpha 8)
- SGF29 (SAGA complex associated factor 29)
- TALDO1 (transaldolase 1)

Gene set: CPC006 A673 6H-bms-536924-11.1
